Gene set: Selinexor _Hs 766T
Species: Homo sapiens
Database: Harmonizome dataset Tahoe Therapeutics Tahoe 100M Perturbation Atlas
Description: Selinexor perturbation in Hs 766T cell line (Tahoe Therapeutics)
Set type: drug perturbation
Association: gene-drug perturbation associations by differential expression of gene following drug perturbation
Measurement: gene expression by RNA-seq

Increased expression (100):
SLC5A3 EXOC4 RERE INPP4B FOXP1 DOCK5 MBNL2 CEMIP AOPEP LAMC1 HSPG2 DST IMMP2L ZCCHC7 MSN DOCK4 ADAMTS6 RNF217 PTK2 RABGAP1L SULF1 FUT8 OGT EEF1A1 AKAP13
PCCA BCAR3 APP FNIP1 VPS13B BBS9 CALB1 UBAP2 PCLO DHFR NHS ANKIB1 SEMA3C ETS1 SLTM NSMCE2 FAM107B LRCH1 SLC12A6 SDC4 XPO1 POLR2A TBC1D5 DUSP4 VEGFC
SLC12A2 MRPS6 PDLIM5 GRAMD1B DCBLD2 GPR39 GRB10 HDAC9 MYOF GPRC5B RND3 SMG7 MECOM SPTAN1 PCF11 ZZZ3 METTL15 EIF4G2 PCDH9 TBC1D22A MYO10 RRAS2 OSER1 FRAS1 PLK2
CNIH3 EXT1 TCF7L2 AFG2A KYNU PCMTD1 DNAJC13 LNPEP UBAP2L PMM2 NFATC2 SDCBP PFKFB2 NME7 LPP SPIRE1 PHLDB2 GPR176 RABGGTB SLC25A13 WDFY3 NUBPL PPFIBP1 SEMA5A TTC28

Decreased expression (100):
- GAPDH (glyceraldehyde-3-phosphate dehydrogenase)
- CD55 (CD55 molecule (Cromer blood group))
- MT2A (metallothionein 2A)
- TPT1 (tumor protein, translationally-controlled 1)
- NDRG1 (N-myc downstream regulated 1)
- B2M (beta-2-microglobulin)
- RPS6 (ribosomal protein S6)
- CLU (clusterin)
- TMSB10 (thymosin beta 10)
- RPS21 (ribosomal protein S21)
- RPS8 (ribosomal protein S8)
- MTSS1 (MTSS I-BAR domain containing 1)
- S100A10 (S100 calcium binding protein A10)
- PTMA (prothymosin alpha)
- IFITM3 (interferon induced transmembrane protein 3)
- IFITM1 (interferon induced transmembrane protein 1)
- RPLP1 (ribosomal protein lateral stalk subunit P1)
- TIMP3 (TIMP metallopeptidase inhibitor 3)
- HLA-B (major histocompatibility complex, class I, B)
- RPLP2 (ribosomal protein lateral stalk subunit P2)
- ENO1 (enolase 1)
- RPL11 (ribosomal protein L11)
- YWHAB (tyrosine 3-monooxygenase/tryptophan 5-monooxygenase activation protein beta)
- TMSB4X (thymosin beta 4 X-linked)
- STC1 (stanniocalcin 1)
- RPS19 (ribosomal protein S19)
- RPS13 (ribosomal protein S13)
- PGK1 (phosphoglycerate kinase 1)
- LRRFIP1 (LRR binding FLII interacting protein 1)
- RPL35A (ribosomal protein L35a)
- KTN1 (kinectin 1)
- MEF2A (myocyte enhancer factor 2A)
- IFIT2 (interferon induced protein with tetratricopeptide repeats 2)
- LOC112694756 (uncharaterized LOC112694756)
- LDHA (lactate dehydrogenase A)
- RPS12 (ribosomal protein S12)
- IFIT3 (interferon induced protein with tetratricopeptide repeats 3)
- RIGI (RNA sensor RIG-I)
- GNAS (GNAS complex locus)
- RPL23 (ribosomal protein L23)
- RPS3 (ribosomal protein S3)
- RPS24 (ribosomal protein S24)
- RPS25 (ribosomal protein S25)
- H1-0 (H1.0 linker histone)
- HIVEP3 (HIVEP zinc finger 3)
- RPL34 (ribosomal protein L34)
- POTEF (POTE ankyrin domain family member F)
- HSP90B1 (heat shock protein 90 beta family member 1)
- RPL37 (ribosomal protein L37)
- IFI6 (interferon alpha inducible protein 6)
- FTL (ferritin light chain)
- RPL12 (ribosomal protein L12)
- NUCKS1 (nuclear casein kinase and cyclin dependent kinase substrate 1)
- S100A9 (S100 calcium binding protein A9)
- ZC3HAV1 (zinc finger CCCH-type containing, antiviral 1)
- CAV1 (caveolin 1)
- ASPH (aspartate beta-hydroxylase)
- MAP4K4 (mitogen-activated protein kinase kinase kinase kinase 4)
- SP100 (SP100 nuclear body protein)
- RPL19 (ribosomal protein L19)
- RPLP0 (ribosomal protein lateral stalk subunit P0)
- RPL8 (ribosomal protein L8)
- RPL37A (ribosomal protein L37a)
- VCL (vinculin)
- ZNFX1 (zinc finger NFX1-type containing 1)
- S100A6 (S100 calcium binding protein A6)
- RPL31 (ribosomal protein L31)
- SAMD9 (sterile alpha motif domain containing 9)
- IFI27 (interferon alpha inducible protein 27)
- RPS23 (ribosomal protein S23)
- PSD3 (pleckstrin and Sec7 domain containing 3)
- RPL36 (ribosomal protein L36)
- TOP2A (DNA topoisomerase II alpha)
- FLNB (filamin B)
- RPS27 (ribosomal protein S27)
- RACK1 (receptor for activated C kinase 1)
- PSMA7 (proteasome 20S subunit alpha 7)
- ITGA2 (integrin subunit alpha 2)
- LMNA (lamin A/C)
- KIAA1217 (KIAA1217)
- RICTOR (RPTOR independent companion of MTOR complex 2)
- GOLGA4 (golgin A4)
- HM13 (histocompatibility minor 13)
- RPL35 (ribosomal protein L35)
- NAP1L1 (nucleosome assembly protein 1 like 1)
- KRT17 (keratin 17)
- RPL9 (ribosomal protein L9)
- PARP14 (poly(ADP-ribose) polymerase family member 14)
- STAT1 (signal transducer and activator of transcription 1)
- RPS14 (ribosomal protein S14)
- RPS29 (ribosomal protein S29)
- NAMPT (nicotinamide phosphoribosyltransferase)
- RPL5 (ribosomal protein L5)
- ANGPTL4 (angiopoietin like 4)
- ERO1A (endoplasmic reticulum oxidoreductase 1 alpha)
- S100A2 (S100 calcium binding protein A2)
- YWHAZ (tyrosine 3-monooxygenase/tryptophan 5-monooxygenase activation protein zeta)
- ANXA2 (annexin A2)
- RPL26 (ribosomal protein L26)
- PRRC2C (proline rich coiled-coil 2C)
